K562 MOMELOTINIB 1ΜM 24H
Homo sapiens, Enrichr library Sciplex Drug Perturbation Signatures 2025

Set type: genes differentially expressed after treatment with a drug or compound
Resource: https://jaspar.elixir.no/

Up-regulated or higher (498):
FAM13B PDE4D PAPOLA ARIH2 TMEM260 CLHC1 TK1 FNDC3A DDX39B RBM33 R3HCC1L UBE2R2 AFG1L VOPP1 EIF4G3 RAB11FIP1 RTN3 FUS SEL1L3 ARHGEF11 YES1 AGAP1 KIF13B KIAA1958 PWWP2A
BMPR2 PHIP AFF1 STRN3 RAP1B PIAS1 GRIN2D HBS1L RAB8B MSI2 CTBP2 JTB TBL1X ABCC2 URB1 SESN2 UQCRC1 SPIRE1 NMNAT3 ATXN2L RPS6KA3 BMP2K SSBP4 ENOSF1 MGST3
BIRC6 PCMT1 TMEM165 INTS6L EZR PROS1 IKZF1 MSH2 COA1 LTBP3 RAD17 DENND1A QTMAN TAF15 SRPK2 INTS4 DNAJC11 LAMP2 NEK7 CLEC16A RPL28 SSH2 ARFGEF1 NIPA1 ADAMTS6
PSMB2 COPB1 GTPBP4 ACSL4 MTDH UBTF ZNF100 UNC13D ATP9B NSD2 UXS1 ZNF292 MYO1E BABAM2 PCDH9 KMT2E BCR PIK3CB TMEM135 GPHN PRKCA ATF7IP2 DIAPH3 PPP2R5C FAT1
FTH1 ELF2 CREB3L2 UTRN AOPEP NUDT4 XPO6 IGF1R TTC28 ARID1B ARB2A EDC3 CFAP70 SRSF11 ZFAND3 CEP350 TMEM120B TM9SF2 NAA25 AFF4 LPAR5 N4BP2L2 AHCYL2 MTHFR FAM117B
GUSB P4HA1 ASAP2 RYBP MTRFR STAU2 GRID1 CCNY FNDC3B GSK3B NFATC3 TOP1 ACSM3 CDIN1 RCC1 PRRC2B ZSWIM5 MINK1 ITGA5 STK24 ZNF562 ATF6 ZMIZ1 MAPK14 DNAJC1
PIK3CA ATP6V0A1 CASS4 STAU1 MAU2 NUP153 SMG5 EPS15 ATXN2 DDX17 ATP11B EEF2K GFPT1 GOLGA4 ZNF124 PTPN4 LDLR POLR1A WAC PHTF2 AFG2B ABCC4 ATAD2 ATP6V1E1 STIL
PRPF8 GRB2 LOC112694756 MBNL2 NR6A1 NCOA4 PDSS2 SCAI FAF1 RNASE3 GSE1 ANKHD1 CDK13 SMYD3 SYNRG DESI2 SCAP XIAP CLASP2 BIRC5 ABO TMEM59 ANKLE2 NACC1 WNT5B
CMIP IWS1 CAMKMT FLNA CLYBL ATP6V1C1 SNX9 PICALM GTF3C1 SRSF10 KDM1A DSTYK LNPK RERE KMT2C DNPEP MCU EEF2 RGS10 STARD4 BRIP1 SREBF2 RCOR1 CPEB4 DENR
NCAPD3 GABPB2 CLIP2 RERG ADGRV1 MICU1 PLA2G12A PITRM1 ARHGAP21 PEAK1 ZNF43 TBC1D8 TSEN2 FBXL17 PKP4 MTCH2 COG7 TRPM7 AHI1 ATG7 EZH2 CRY1 XRN1 APTX PPIL2
RMND5B ADNP KLHL22 PRKAA1 FBXO42 IGF2R LATS1 ZNF367 NUP107 ACTR3C TRAPPC9 PPP1R12B NDC1 RBMX BRWD1 KIF13A APAF1 FLNB DHX9 ARPC1B SOX5 PTEN SLCO2B1 MACROH2A1 PUM1
UBE2B PDS5B CDK19 KCNK5 LMTK3 RNF11 ARHGAP24 PRKCQ SMARCC2 MACF1 SCAF11 NLK RSKR NCALD LMBR1 GSTCD ROBO2 SEC31A KIFC3 BCL7A ESYT2 DMWD CDK17 PLEKHA2 SEC23A
ASCC1 RBFOX2 KRT19 CSTPP1 NFIA STX5 AGAP3 HEATR5B MAX STK38 MECP2 SLC25A13 PIP5K1A CHD1 SND1 ATXN7L1 AFG2A LRIG1 PIP4K2A AMN1 SOCS6 SPPL2A ARIH1 XPR1 SLMAP
PSEN1 TEX2 CHCHD3 TMOD3 KDM2A ADCY7 NBAS MNAT1 FBXO11 SAE1 ADAMTS14 PHF20 HYCC1 LPGAT1 UTP14A USP49 MACROD1 SEC23IP SUGP2 GATAD2B NCOA3 CLPTM1 ABHD5 STXBP5 ZBTB20
DNA2 VPS26C TANK HLA-E NDUFS5 EIF2B3 NF1 PPM1E AKAP10 PSMB7 SLC25A21 MKLN1 SRSF4 NEDD4L HIRA DIAPH1 WDHD1 TSC22D2 DCP1A CACUL1 PDS5A RPGRIP1L RLF CKAP5 MLLT10
DNAJA3 COX20 ARID3A NPLOC4 INO80 IMMP2L SLC10A7 DYRK1A UBR5 JAK2 NECTIN2 NIPBL TIAM2 MTHFD1 LONP2 RUNX1 NFU1 UBR3 APOO HAT1 MARK3 WDR59 WDFY2 GNB1L MRPS5
ACYP2 ATRX NPEPPS TRIM56 YWHAE TFDP1 ADCY8 NCAPG2 RORA TUBGCP3 NOL10 ACVR1 OSBPL3 UBE2D3 MFHAS1 EXOC6 PLCL1 SENP5 DENND5A TCAF1 RABEP2 SDHB ARHGEF3 NUP93 PCSK6
SENP6 DIMT1 ITGA2B USP34 DOCK2 RNF168 MACO1 SIK2 TBC1D22B TESK2 PAFAH1B1 PER1 UPF3A PDSS1 EPB41 HBE1 PDE8A AHCTF1 NSF DNAJC7 ZMYM2 PROC MAML2 LARP4B SEL1L
WNK1 SLC25A33 CLIC4 PPP2R5A SLC39A6 PIKFYVE PPARD KNL1 CTSB MAP2K1 SOD2 THRB MARCHF7 CPEB3 NCKAP1 EML2 ANKRD17 TGFB1 AARS1 DCAF5 POLD1 MRTFA CUL4A LNX1 ST3GAL3
KCNQ5 RNF2 TNRC6A COMT VEGFA RAPGEF2 SLC19A1 SNRPB ZCCHC7 VAPA ABL1 MED25 PRDX3 NIBAN2 TMEM161A CUL5 SNX29 SQSTM1 ARID4B EP400 TGOLN2 ISG20L2 DHRS3

Down-regulated or lower (498):
EDARADD, DENND4A, DLGAP3, ACBD6, PSMD14, BST2, KLHDC10, TPST2, LDHA, CXXC5, CAPZA1, TAC4, BCAT2, GART, GGPS1, ASH1L, PEX26, HDAC8, RPL38, ACTR3, ERCC6L2, ROCK2, RTF2, LRRC8B, PAICS,
SACK1D, SSR1, TAF4B, MCM10, NUSAP1, TENM1, QSOX1, ABCB8, NLN, UBXN4, AK1, ACLY, PARD3, KDM3B, TCP1, CSNK2A2, PSME4, CBX5, TLN1, RPLP0, ZFPM2, WDR26, DDX6, KLHL20, H3-3B,
KSR1, TNPO1, NIBAN1, SCARB1, PDIA6, HSP90B1, WAPL, ITGB1, UBE3A, RFX3, EXOC2, RPS2, EIF4EBP2, SAMSN1, MCM7, PPP1CA, CREG1, TOMM20, COP1, ASPH, CMSS1, LYPLA1, CLASP1, MAP2K5, EXOC4,
BLM, GSTP1, PCSK7, AKAP11, SURF4, SKIC3, GOLGA2, ARL15, MOB1B, FAR1, GALNT1, ELOVL6, NRDC, SNRPD2, ENO1, UBA52, UBE2L3, ANTXR2, MTIF2, PARVB, ARHGAP6, TSLIG1, GMPR, LTBP1, ELL,
ALDH1A2, POU2F1, RBM12B, ECPAS, CENPP, MPZL1, RHOT1, TOMM6, BBX, REST, MRRF, AGO2, PHC3, SLC6A8, RBPJ, BTBD7, ZFC3H1, SLC25A37, ADTRP, P4HB, KPNB1, DHCR7, CR1L, TM9SF3, VCL,
GNL2, TFCP2, TAF2, XPO4, PTPRB, HNRNPF, EGLN3, WDR62, TTC1, VPS8, EPC1, POLH, BSG, IGF2BP2, PRR11, TRPC4AP, PLEKHB2, BUD23, LIMS1, EFTUD2, DDX50, KRIT1, FCHSD2, NR2F2, SPRED2,
LMAN1, MPP2, MLEC, DCAF6, WDR70, LDB2, ZNF326, TMEM161B, RPL13A, CANX, HS2ST1, AMOTL1, PTMA, SLC31A1, PTK2B, FAU, SEH1L, MAP3K4, SMARCC1, PDLIM5, SCD, PSMD2, TAF3, HBZ, PNN,
KHDC1, SELENOI, TUBB, SERBP1, PTTG1IP, ATG5, MYO9A, MAST2, CDC123, PRKAR2B, PPP1R9B, EIF3E, RPS15, HIC2, SLC71A2, ASXL1, SLC7A11, HNRNPU, NAP1L1, GFOD1, NEDD4, DMXL1, VIM, EIF5AL1, ZMYND8,
MLXIP, SOD1, IBTK, PCDHB16, POLA1, DNASE1, EIF3I, TPR, CAB39, COL6A5, TLK1, MKI67, TNIK, ZNF83, PNPT1, PHKB, AKR1A1, MINDY2, PITX1, CDC5L, SETD5, SLC20A2, KRT8, RPSA, PPM1F,
LYRM7, RPL7L1, OSBPL9, ZNF518A, ANKRD27, FAM178B, ATP5F1B, BPTF, RNF216, KPNA2, BRD4, TMEM116, PABPC1, MEIS2, AVL9, TOP2B, ZC3HC1, EIF4G1, SQLE, IARS1, SUPT3H, CPED1, RNF170, SRP72, TOX4,
SSBP3, PTH2R, ENPP3, SLC33A1, UBE2H, PTPN7, PSMA1, LCLAT1, MYCBP2, TMEM38B, PSPC1, TUBGCP2, LARP4, MTX2, GXYLT1, TMEM209, CLIP1, XRCC6, THADA, BRCA1, KHSRP, TFDP2, EIF1, CNOT9, KIAA0319L,
CISD1, UBAP2L, FASN, CDC14A, TXNIP, SGMS1, THOC1, CHD9, PAFAH1B2, USP7, NRIP1, SRGN, ZNF611, CCDC57, SOX6, USO1, LBR, KATNBL1, ZFR, MTHFD1L, EIF3K, SFTPA2, TANC2, STAG2, SSB,
CNST, AZIN1, HUWE1, GOLGB1, UBE3D, MAZ, IQGAP1, PPP1R21, BCLAF1, SERINC1, ANK1, ARHGAP18, CALN1, FANCC, ZMPSTE24, EPN2, RARS1, FANCA, SMC1A, RPS18, PLIN4, TMED10, TASOR, LRP5, NCOA1,
SPTB, MRPS25, RPS17, UBE4B, SEMA4B, COMMD10, CHCHD10, TUT7, MAN1A1, PPIG, RPL19, RABGAP1L, SCN9A, ACTN4, MAP4K4, TES, CBFA2T3, HIPK2, SORCS1, TEX10, LARS1, TMEM230, UIMC1, LONP1, XPO1,
ZC3HAV1, PPP2R2A, EVL, CLSTN1, APOC1, PARN, SEC24D, CALR, SAMD4A, CEP104, RPL8, ETV6, SLC39A11, ZNF655, SLC25A1, COPE, CCSER2, FOXK2, HBG1, MYO3B, MAD1L1, ATG10, NFYC, PRRC2C, CSMD1,
CCNI, AGPS, CTNNA1, DCAF12, FTL, ATP1A4, FGF13, GATA2, MUSK, TUBGCP4, CTR9, DHX36, CDYL, SNX14, TRIM27, CA8, CREBBP, CEP192, RPS23, COG5, ZXDC, RHOBTB3, DNAJC5, SYNGAP1, CHPT1,
WDFY1, PIAS2, URI1, MBNL1, IFNAR1, FHIT, UFD1, FBXW7, LARP1, HACD3, TRAP1, METTL15, HSP90AA1, TFR2, NUCB1, PRAME, MAP3K2, MAP3K5, SACK1A, ATOSA, GK5, MAST4, CENPF, EPRS1, ANKRD11,
PTK2, SLC2A3, WDR33, NASP, BICD1, SLC7A6, PSMD11, ANP32B, SH2B3, RPS5, HDGF, KTN1, CMBL, PRKCB, FOXJ3, PNKP, AP2M1, PARP4, PRKRIP1, CELF2, RASSF3, COPA, RNF38, WDR27, COTL1,
UBE2Z, RANBP1, DOCK8, HBG2, TAF1D, SUSD1, MYO18A, CCT7, TIMP1, UGGT1, CHST11, RPS3, YWHAG, GTF2IRD1, MTFR1, CLOCK, RNF217, YIF1B, CTSC, HSPA5, DCAF10, FBXL13, EIF2AK1, ANO10, ATL2,
ERI3, PARD3B, RPS8, EXO1, TUBB6, ZNF3, AAGAB, DGLUCY, TUT4, LMNA, TCF3, MCM4, DEK, FDPS, UBE2G2, RPLP2, PRKDC, POTEF, GYPE, MICAL3, RPLP1, GAPDH, PRPF40A
